Cilostamide
Homo sapiens, Harmonizome dataset DeepCoverMOA Drug Mechanisms of Action

Link: https://pubchem.ncbi.nlm.nih.gov/compound/2753
Set type: drug perturbation
Association: gene-small molecule associations by differential expression of gene following small molecule perturbation
Measurement: protein expression by mass spectrometry

High expression (100):
- BACE2 (beta-secretase 2)
- SON (SON DNA and RNA binding protein)
- SMO (smoothened, frizzled class receptor)
- ATP2C2 (ATPase secretory pathway Ca2+ transporting 2)
- DMD (dystrophin)
- XBP1 (X-box binding protein 1)
- PDP2 (pyruvate dehydrogenase phosphatase catalytic subunit 2)
- INVS (inversin)
- SLC38A12 (solute carrier family 38 member 12)
- PITX2 (paired like homeodomain 2)
- TOMM5 (translocase of outer mitochondrial membrane 5)
- TNFRSF12A (TNF receptor superfamily member 12A)
- FBXL17 (F-box and leucine rich repeat protein 17)
- DGAT1 (diacylglycerol O-acyltransferase 1)
- METTL22 (methyltransferase 22, Kin17 lysine)
- FITM2 (fat storage inducing transmembrane protein 2)
- ENC1 (ectodermal-neural cortex 1)
- ANKRD10 (ankyrin repeat domain 10)
- NDUFAB1 (NADH:ubiquinone oxidoreductase subunit AB1)
- CSNK1G1 (casein kinase 1 gamma 1)
- SLC23A2 (solute carrier family 23 member 2)
- POLR2J (RNA polymerase II subunit J)
- REV3L (REV3 like, DNA directed polymerase zeta catalytic subunit)
- SLC71A2 (solute carrier family 71 member 2)
- XTBD1 (XRN2 binding domain containing 1)
- RPS26 (ribosomal protein S26)
- KMT2C (lysine methyltransferase 2C)
- TRIM23 (tripartite motif containing 23)
- BOK (BCL2 family apoptosis regulator BOK)
- NDUFB8 (NADH:ubiquinone oxidoreductase subunit B8)
- KCTD12 (potassium channel tetramerization domain containing 12)
- TMED5 (transmembrane p24 trafficking protein 5)
- TIMP1 (TIMP metallopeptidase inhibitor 1)
- MTG1 (mitochondrial ribosome associated GTPase 1)
- MCFD2 (multiple coagulation factor deficiency 2, ER cargo receptor complex subunit)
- GAPDHS (glyceraldehyde-3-phosphate dehydrogenase, spermatogenic)
- REXO5 (RNA exonuclease 5)
- ARF4 (ARF GTPase 4)
- ATG13 (autophagy related 13)
- H1-0 (H1.0 linker histone)
- TIMM8B (translocase of inner mitochondrial membrane 8 homolog B)
- ANGPTL4 (angiopoietin like 4)
- TTYH3 (tweety family member 3)
- ACTBL2 (actin beta like 2)
- FAM241B (family with sequence similarity 241 member B)
- ZNF121 (zinc finger protein 121)
- SIKE1 (suppressor of IKBKE 1)
- AREG (amphiregulin)
- ASF1B (anti-silencing function 1B histone chaperone)
- BPTF (bromodomain PHD finger transcription factor)
- DOHH (deoxyhypusine hydroxylase)
- RFX3 (regulatory factor X3)
- TMEM106B (transmembrane protein 106B)
- RAET1G (retinoic acid early transcript 1G)
- PIGQ (phosphatidylinositol glycan anchor biosynthesis class Q)
- PRKCH (protein kinase C eta)
- PCYOX1 (prenylcysteine oxidase 1)
- MFSD6 (major facilitator superfamily domain containing 6)
- TNNI3K (TNNI3 interacting kinase)
- CLN3 (CLN3 lysosomal/endosomal transmembrane protein, battenin)
- GINM1 (glycosylated integral membrane protein 1)
- SAR1B (secretion associated Ras related GTPase 1B)
- SHC4 (SHC adaptor protein 4)
- MAGEA12 (MAGE family member A12)
- PES1 (pescadillo ribosomal biogenesis factor 1)
- STARD13 (StAR related lipid transfer domain containing 13)
- ZNF22 (zinc finger protein 22)
- H1-2 (H1.2 linker histone, cluster member)
- SLC38A9 (solute carrier family 38 member 9)
- RPL37 (ribosomal protein L37)
- KLHL9 (kelch like family member 9)
- ARSK (arylsulfatase family member K)
- PCNX1 (pecanex 1)
- FAM234A (family with sequence similarity 234 member A)
- FDFT1 (farnesyl-diphosphate farnesyltransferase 1)
- GON7 (GON7 subunit of KEOPS complex)
- MRC2 (mannose receptor C-type 2)
- PAK5 (p21 (RAC1) activated kinase 5)
- PTPRD (protein tyrosine phosphatase receptor type D)
- SLC7A6 (solute carrier family 7 member 6)
- ABLIM2 (actin binding LIM protein family member 2)
- GSTT2 (glutathione S-transferase theta 2 (gene/pseudogene))
- LGALS3 (galectin 3)
- MAP3K9 (mitogen-activated protein kinase kinase kinase 9)
- PDE2A (phosphodiesterase 2A)
- ZNF92 (zinc finger protein 92)
- DBI (diazepam binding inhibitor, acyl-CoA binding protein)
- DNAJB5 (DnaJ heat shock protein family (Hsp40) member B5)
- PAFAH1B2 (platelet activating factor acetylhydrolase 1b catalytic subunit 2)
- MIGA2 (mitoguardin 2)
- CERS2 (ceramide synthase 2)
- RARA (retinoic acid receptor alpha)
- C6orf89 (chromosome 6 open reading frame 89)
- HMGCS1 (3-hydroxy-3-methylglutaryl-CoA synthase 1)
- RAB30 (RAB30, member RAS oncogene family)
- F8 (coagulation factor VIII)
- C2CD4C (C2 calcium dependent domain containing 4C)
- COPRS (coordinator of PRMT5 and differentiation stimulator)
- ABCB8 (ATP binding cassette subfamily B member 8)
- FBLL1 (fibrillarin like rRNA 2'-O-methyltransferase 1)

Low expression (100):
- YPEL5 (yippee like 5)
- VAV1 (vav guanine nucleotide exchange factor 1)
- B2M (beta-2-microglobulin)
- DNAH6 (dynein axonemal heavy chain 6)
- CNST (consortin, connexin sorting protein)
- ZDBF2 (zinc finger DBF-type containing 2)
- TTLL4 (tubulin tyrosine ligase like 4)
- RETREG1 (reticulophagy regulator 1)
- ZNF485 (zinc finger protein 485)
- MYORG (myogenesis regulating glycosidase)
- SUGCT (succinyl-CoA:glutarate-CoA transferase)
- NAV2 (neuron navigator 2)
- MYO18B (myosin XVIIIB)
- MAPKBP1 (mitogen-activated protein kinase binding protein 1)
- ANKRD36C (ankyrin repeat domain 36C)
- LRRK2 (leucine rich repeat kinase 2)
- FUT1 (fucosyltransferase 1 (H blood group))
- TMEM248 (transmembrane protein 248)
- CASKIN1 (CASK interacting protein 1)
- EXT1 (exostosin glycosyltransferase 1)
- FRK (fyn related Src family tyrosine kinase)
- APOBEC3D (apolipoprotein B mRNA editing enzyme catalytic subunit 3D)
- DBNL (drebrin like)
- ZSCAN26 (zinc finger and SCAN domain containing 26)
- MYH13 (myosin heavy chain 13)
- DAP (death associated protein)
- ZNF839 (zinc finger protein 839)
- PCGF5 (polycomb group ring finger 5)
- PSIP1 (PC4 and SRSF1 interacting protein 1)
- SLC4A3 (solute carrier family 4 member 3)
- TFAP4 (transcription factor AP-4)
- ERC2 (ELKS/RAB6-interacting/CAST family member 2)
- BDP1 (BDP1 general transcription factor IIIB subunit)
- ADGRG6 (adhesion G protein-coupled receptor G6)
- CES2 (carboxylesterase 2)
- PMS2 (PMS1 homolog 2, mismatch repair system component)
- H2BC26 (H2B clustered histone 26)
- ATP7B (ATPase copper transporting beta)
- DNAJB9 (DnaJ heat shock protein family (Hsp40) member B9)
- DERPC (DERPC proline and glycine rich nuclear protein)
- USP48 (ubiquitin specific peptidase 48)
- CBARP (CACN subunit beta associated regulatory protein)
- UBE2B (ubiquitin conjugating enzyme E2 B)
- ADAT3 (adenosine deaminase tRNA specific 3)
- LYSMD2 (LysM domain containing 2)
- FMNL1 (formin like 1)
- MYOM2 (myomesin 2)
- FBRSL1 (fibrosin like 1)
- ZNF436 (zinc finger protein 436)
- HSD11B2 (hydroxysteroid 11-beta dehydrogenase 2)
- RELCH (RAB11 binding and LisH domain, coiled-coil and HEAT repeat containing)
- EID2 (EP300 interacting inhibitor of differentiation 2)
- STYK1 (STY kinase 1)
- SIX5 (SIX homeobox 5)
- TGFB1I1 (transforming growth factor beta 1 induced transcript 1)
- MON1A (MON1 vesicular trafficking associated A)
- CTSC (cathepsin C)
- SAMTOR (S-adenosylmethionine sensor upstream of mTORC1)
- GGACT (gamma-glutamylamine cyclotransferase)
- MAN2A2 (mannosidase alpha class 2A member 2)
- CABLES1 (Cdk5 and Abl enzyme substrate 1)
- C1orf52 (chromosome 1 open reading frame 52)
- SAXO6 (stabilizer of axonemal microtubules 6)
- SOCS2 (suppressor of cytokine signaling 2)
- GPD1 (glycerol-3-phosphate dehydrogenase 1)
- SLC25A28 (solute carrier family 25 member 28)
- FAM117A (family with sequence similarity 117 member A)
- ANTXR2 (ANTXR cell adhesion molecule 2)
- C6orf47 (chromosome 6 open reading frame 47)
- STMN1 (stathmin 1)
- MYO15B (myosin XVB)
- CALB2 (calbindin 2)
- BMP4 (bone morphogenetic protein 4)
- PPP1R2 (protein phosphatase 1 regulatory inhibitor subunit 2)
- CKS1B (CDC28 protein kinase regulatory subunit 1B)
- TNFRSF21 (TNF receptor superfamily member 21)
- NCKAP1L (NCK associated protein 1 like)
- AHI1 (Abelson helper integration site 1)
- ATXN1L (ataxin 1 like)
- PALB2 (partner and localizer of BRCA2)
- ZNF532 (zinc finger protein 532)
- ADPRHL1 (ADP-ribosylhydrolase like 1)
- VGLL4 (vestigial like family member 4)
- HOXB4 (homeobox B4)
- DUSP5 (dual specificity phosphatase 5)
- RAB20 (RAB20, member RAS oncogene family)
- DHRS3 (dehydrogenase/reductase 3)
- TAF6L (TATA-box binding protein associated factor 6 like)
- ZNF267 (zinc finger protein 267)
- POLR1H (RNA polymerase I subunit H)
- E2F1 (E2F transcription factor 1)
- PYGO2 (pygopus family PHD finger 2)
- ZNF169 (zinc finger protein 169)
- LMO4 (LIM domain only 4)
- BAIAP2 (BAR/IMD domain containing adaptor protein 2)
- DNAH2 (dynein axonemal heavy chain 2)
- CAMK1D (calcium/calmodulin dependent protein kinase ID)
- CBLC (Cbl proto-oncogene C)
- ATP13A2 (ATPase cation transporting 13A2)
- CCNG1 (cyclin G1)
